Organism: Homo sapiens
Source: Harmonizome dataset NIBR DRUG-seq U2OS MoA Box Gene Expression Profiles
Set type: drug perturbation
Association: gene-drug perturbation associations by differential expression of gene following drug perturbation
Measurement: gene expression by RNA-seq

Increased expression (140):
TIMP1, MT2A, GSTP1, BLVRB, KRT17, CALY, CLU, RPL8, ATP6V0B, SQSTM1, HMGA1, PSMB3, UBC, PSMB4, RABAC1, HBA2, TMEM205, PSMD2, IER3, UBB, ENPP2, ADRM1, PCSK1N, RNF181, RPS5,
GAST, RPL18A, CARD19, CRTAC1, SH2D4B, TTC9B, RPLP1, PCDH1, IL18, GAPDH, FTL, ATOX1, CLTB, GPX3, CST3, GOLGA7B, CIB1, SPANXB1, PSMB7, S100A6, SYTL3, TWF2, LGALS3BP, KLRC2, TINAGL1,
JOSD2, LRP10, PSMD13, PLEC, CYP4F11, GRN, CXXC1, PSMD3, PPY, ZNF774, PKIG, NDRG1, ZNRD2, SNRPN, LGALS1, NDUFA11, CCN2, PSMB6, POLR2L, RNASEK, TUBA4A, ITGA2, PRDX1, AKR1C3, EPHB6,
PLAUR, PSMC3, CPLX2, PMEPA1, CTSD, MAP2K3, TOM1, PSMB5, KRT34, RPS15, RPS18, SERTAD1, HES7, OSBP2, EPHA4, RPL28, C19orf81, PSMB2, SSNA1, OAZ1, RPP21, NGFR, ETNK2, NAA10, THEM6,
VPS28, CCL3, SPANXA1, RHOG, FMN1, PSMC4, KCNQ2, KRTAP2-3, NNMT, PLK3, B3GNT3, PSMB1, PSMA5, BCL2A1, MAFF, RHOF, MSRB1, AMPD2, SNRPD2, HRNR, VGF, UBA52, NDUFB7, JOSD1, HLA-B,
YIF1A, DENND10, CCDC88B, UFD1, TRIM47, RPL37A, GSTO1, PTF1A, OSGIN1, RYR2, HKDC1, LPXN, CHST11, SULT1A2, CD151

Decreased expression (155):
SERPINH1, TPM1, DHRS2, STMN1, EDN2, CENPM, MARCKSL1, GNAS, PAICS, MRPL44, DDIT4, ACKR3, SCD, UQCC2, TMSB4X, RAN, NUCKS1, PTMA, TMPO, HNRNPC, TYMS, GLS2, MTHFD1L, TMA7, NPM3,
PDCD5, HSPD1, VIM, CDK4, RRM2, HDGF, NPM1, KPNB1, AP1M2, DNAJC5, PARP2, SNRPC, KIF20A, TUBA1B, PRKDC, ANP32B, CNDP2, BIRC5, CHD4, SHMT2, FANCD2, BCL7C, MTHFD2, SIVA1, CENPV,
ID1, DUT, C22orf39, GPC1, RPL34, SRI, ZNF580, PRC1, YWHAZ, HAPLN1, TOMM22, GTF3A, MCM7, RHOBTB3, MED13, PCBD1, NLE1, PXMP2, EI24, PCBP1, GTF3C6, PCLO, DYNLL1, NOL12, HERPUD1,
TRA2A, PICK1, EDIL3, CXCL14, SEC11A, SMARCB1, HNRNPF, RAB34, DNAJA1, HNRNPK, PFDN1, RARRES2, RBM3, SMIM29, SELENOH, MTHFD1, TMEM230, NACA2, KPNA2, SLC5A6, NME1-NME2, ERH, TK1, ENC1, KANK2,
PRAME, METAP1, MLLT6, FADS2, NONO, PRELID1, ENAH, NOL6, COMMD4, FBXL19, YY1AP1, PRAG1, CTDSPL2, SRSF3, DPYSL3, UNC13D, AHNAK, APEX1, TLE5, PABPC4, TAB1, SET, KRT80, GSTO2, MELK,
FOXS1, PLPP4, EPC1, S100PBP, HNRNPD, YWHAE, HNRNPA2B1, HSPA1A, TGM1, NOL11, NR2C2, MRPL3, ZMIZ1, YBX1, RPL22L1, DDX5, MTSS2, HNRNPR, YBX3, HMGB2, GATC, ATG4D, SOAT1, CDK2AP1, KTN1,
TANK, CNN3, HACD3, FKBP1C, PPP1CA

Set: AE-05-CB45_10uM
Dose=10uM, Tubastatin A, Histone deacetylase-6 inhibitor;HDAC 6/8 targeting HDAC6 (Novartis, 49850262)
Link: https://pubchem.ncbi.nlm.nih.gov/compound/49850262
